# Ethanol-3000 mg/kg in Saline-Rat-Bone marrow-0.25d

Organism: Rattus norvegicus
Source: Enrichr library DrugMatrix
Set type: genes differentially expressed in rat or human cells and tissues after a compound
Resource: https://ntp.niehs.nih.gov/drugmatrix/

Up-regulated or higher (283):
Abhd8, Abi1, Acd, Acta1, Acyp1, Adgre5, Adora3, Ahcy, Alad, Alas2, Alox15, Alpk3, Ankrd10, Ankrd13c, Anp32e, Anxa1, Apeh, Arl8b, Asic3, Asxl1, Atp1b3, Atp2b1, Atp6v1a, Atraid, Baat,
Baz1a, Bcar3, Bcas2, Bcl2l13, Bles03, Bltp1, Bpgm, Bri3, Bst1, Ca2, Canx, Capn15, Carhsp1, Ccl6, Ccna2, Ccni, Cd1d1, Cd36, Cdc25b, Cdc42, Cdc50a, Cdk1, Cdkn2c, Cdr2, Cenpt,
Cept1, Cert1, Clcn1, Clk3, Clns1a, Copb2, Cops6, Cox19, Cs, Ctbp1, Ctsf, Cux1-ps1, Cxxc5, Dapk1, Ddx54, Degs1, Dennd5a, Dhrs11, Dlgap5, Dnajb9, Dnajc9, Dohh, Dpm2, Dstn, Dusp5,
Dusp7, Efr3a, Eif2b4, Eif5, Emb, Emc10, Eri1, Faap24, Fads1, Fam76a, Fcmr, Fcnb, Fech, Fmnl3, Fundc1, Gadd45a, Gda, Ghdc, Gins1, Glcci1, Glod5, Gpbp1, Gripap1, Gsta2, Gstt1,
H1f0, Hacd2, Haus4, Hck, Hdac6, HIAT1, Hip1r, Hmga2, Hmgb2, Hnrnpa1, Hnrnpf, Hp, Hp1bp3, Hspa8, Idh3g, Ifit1, Ints14, Iqgap3, Irak2, Katnbl1, Kcna2, Lage3, Lamp1, Larp7, Lcn2,
Lcp1, Ldha, Lgals3, LOC100912041, Lrba, Lypla2, Macroh2a1, Maf, Marchf6, Mcm4, Mdc1, Mdh2, Mgat3, Minpp1, Mkrn1, Mob2, Mpc1, Mpst, Mrpl43, Mrps31, Mrps5, Msh2, Mybl2, Myo9b, Nap1l4,
Ncapd2, Nedd4l, Nek9, Nfe2l2, Cbfb, Nipsnap3a, Nlgn2, Nptxr, Nudt21, Nup153, Nup210, Nup88, Nup93, Ogfrl1, Pabir1, Padi3, Pan3, Papola, Papolb, Papss1, Parp2, Pcna, Pdia3, Pebp1, Pecr,
Per1, Pgam1, Pgk1, Pitpnb, Pkd2, Pld2, Plrg1, Pnrc1, Pnrc2, Pola2, Pole4, Polr1h, Ppp1cb, Ppp1cc, Ppp1r9b, Ppp3ca, Prdx4, Prps1, Psma6, Psmc5, Psmd9, Ptgds, Ptprj, Rack1, Rapsn,
Rb1, Rela, Rfx1, Rfx7, RGD1563521, RGD1564906, Rhog, Rnf10, Rnf19a, Rnf5, Rpl10, Rps11, Rps19, Rps20, Rraga, Rrp7a, Rsad2, S100a9, Scn4a, Sdcbp, Selenbp1, Selenow, Septin1, Serp1, Serpini2,
Shmt2, Slc16a1, Smco4, Snx3, Snx5, Srrm2, Srsf11, Srsf5, Stk10, Stk38, Stradb, Stx1b, Sub1, Tardbp, Tfrc, Thpol1, Timm13, Tjap1, Tk1, Tln2, Tmem134, Tmem14c, Tmem41a, Tnf, Tprg1l,
Trappc2, Trir, Ttc1, Tuba1b, Tubb4b, Tubb5, Txn1, Tyrobp, Uba2, Ubald1, Ube2b, Ube2g2, Ube2z, Ubqln1, Ubr7, Ucp2, Uhrf2, Uqcrc2, Urod, Usp1, Usp2, Vamp2, Vamp4, Vim, Vps51,
Wbp2, Xpo7, Yipf5, Zfp36l2, Zfp414, Zfp644, Zfx, Zmat2

Down-regulated or lower (317):
Lsm14a, Lyz2, Acta2, Kcnn4, Rab29, Arrdc1, Tgfbr1, Isca2, Npm1, Dkc1, Rrm1, Ndufa5, Prr13, Khk, Cib1, Myh9, Cxcl12, Ciao2a, Psmd2, Hmgb1, Cnppd1, Dazap1, Prdx2, Lamtor4, Clta,
Isyna1, Eif4g2, Eif2s1, Sap18, Trak2, Orm1, Mpp1, Rpl35a, Ubqln4, C1qa, Arap1, Cnn2, Pdlim1, Anapc11, Eef2, Atp6v0b, Prph, Sh3bgrl3, Lig4, Wdr1, Rbpms2, Tacc3, Tmem50a, Ddx1, Tnpo3,
Hal, Hnrnpm, Fermt3, Eif4a1, Eif3g, Rpl23, Emc6, Cd53, Rpl21, Rps17, Mta2, Fam120a, Psmb3, Lgalsl, Il16, Ptp4a3, Trim28, Guk1, Col9a2, Luc7l2, Rpl39, Adra2b, Hmgn3, Ggh, Ywhah,
Gabarap, Sumo3, Tpm2, Tmpo, Cnpy3, Spc24, Unc93b1, Ndufb8, Psmd4, Manf, Ncln, Taldo1, Spp1, Arid2, Actl6a, Kdelr1, Rpl10a, Gusb, Anapc2, Tpcn1, Ccdc12, Rab4b, Igfbp5, Nin, Hemgn,
Cotl1, Dmac1, Fancd2, Fhl1, Tnc, Ubl4a, Usp7, Vsir, Card19, Dennd4b, Srd5a3, Atosb, Pla1a, Dek, Fbl, LOC366772, Spcs3, Puf60, Etf1, Swi5, Npc2, Prg2, Dut, Cox7b, Lrrfip2,
Tor1a, Csrp1, Rps10, S100a4, Mki67, Ran, Polr2g, Unc119, Slc6a18, Smad5, Tacr1, Tmem223, Ibsp, Btf3, Rasa3, Bsg, Gdi2, Slpi, Col10a1, Tollip, Habp4, Cox7a2l, Rpsa, Hdac1, Icam2,
Arpc1b, Rexo2, Sf3b2, Tpm4, Kdelr2, Mrpl28, Rbm8a, Msrb1, Acp5, Psmb7, Nsun2, Tmem256, Atp5f1c, C20h6orf136, Mif, Ilk, Son, Lsm8, Ppp1r12c, Nxt1, Ddx39a, Npy, B3GNT1, Smox, Abcb10,
Phb2, Cavin2, Slc7a9, Mbd3, Itpa, Alox5ap, Gtpbp2, Pglyrp1, Lyl1, Sp140, Pik3cd, Tln1, Mxd3, Cox17, Stmp1, Fgl2, H2az2, C18h18orf32, Pcolce, Septin5, Msl2, Kifc1, Ddx27, Nudt16l1, Txnip,
Psme1, Psmd13, Gapvd1, Flna, Sdhb, Dus1l, Tnfsf12, Eif2s2, Ppp1ca, Calm3, Cdipt, Pcyt1a, Ostf1, Src, Fam111a, Rbbp7, Lyar, Septin2, Cfap141, Col1a1, Cmpk1, Atp5mc2, Tmcc2, Dhrs1, Stmn1,
Gp5, Ptpn6, Rpl32, Map3k12, Sfpq, Naxe, Tagln2, Cyb561a3, Arhgef3, Rabl6, Capg, Eef1g, Ybx1, Col6a3, Slc25a3, Ints13, Psmc4, Eif3h, Rnaset2, Kel, Ezh1, Rpl12, Zfp219, Cfl1, Syk,
Polr2i, Sike1, Itm2c, Nsa2, Atp5mc1, Map2k5, Mag, Mmp14, Nop53, Ptpn18, Vwf, Prelid1, Dot1l, Rbm10, Psme4, Psmb4, Ctdsp1, Smap2, Tpt1, Limd2, Glul, Tusc3, Plac8, Cox5a, Arhgap45,
Ewsr1, Git2, Arl4a, Pts, Eef1b2, Bach1, Gpx3, Cabin1, Ndufb7, Cdv3l1, Rps8, Tcp11l2, Rpl29, Bcap31, Rasgrp2, F5, Zc4h2, Uqcrh, RGD1561181, Rps3a, Rpia, Tlnrd1, Fcgrt, Snw1, Anapc15,
Ncbp1, Ip6k1, Jchain, Sparc, Atp5mc3, Nap1l1, Cbln2, Akr1a1, Cic, Jtb, Kmt2b, Pycard, Ptpn11, Ndufa3, Gmfg, Gnb1, Akap17a
